BRD-K85664064
Homo sapiens, Harmonizome dataset LINCS L1000 CMAP Chemical Perturbation Consensus Signatures

Set type: small molecule perturbation
Association: gene-small molecule associations by differential expression of gene following small molecule perturbation
Measurement: gene expression by L1000 assay

Increased expression (198):
GCA, CRP, PPIP5K2, FUT1, CSF3, ARHGAP28, OLFML3, PHF24, SNX4, ADGRA2, C9orf78, PENK, CAPZA1, KCTD12, MICU2, RGS3, DEFB1, MEST, BLK, CD248, PTGFR, C9, ACTR3, OGDHL, CALY,
OXT, PDZD7, SH3YL1, CSE1L, RASIP1, LANCL1, F10, FAT4, BMP5, BCAT2, DYNC1LI1, PHF20, F13B, BRDT, OR2H1, SHISAL1, PTGER4, CLDN16, SV2C, CES1P1, GREM2, DKKL1, ATP6V1B1, PAK2, ROBO4,
CCNE1, TRAPPC8, KCNJ12, VCAM1, TNNT3, SLC38A4, ACTL7A, POU3F3, P3H1, PCDHB6, BMP8B, KCNK15, NRG1, SPCS3, PHTF2, ESF1, MPIG6B, TRIM37, MRPS31, MMP17, CBR4, CR1, TUBA4A, SEH1L, MTRR,
FETUB, SPANXD, CKM, ARG1, MOB1A, YES1, KANK3, KCNB2, TMA16, PIK3C2A, CD46, CXCR2, CPN2, ASCC3, TAF2, LIMS3, MIA2, TPM1, RECQL, PRSS1, UBE2N, SAR1A, SLC25A32, MPHOSPH10, PCDHA6,
MEX3C, TTR, CBLB, ATG3, NAB1, NAT8B, NAV3, LAMP2, OLFML1, ACTN3, HCN2, TBCCD1, ADAMTS8, TSLIG3A, IQSEC3, PPEF1, GAS2, PLCB1, PAOX, DHX15, CXCL6, NTRK1, ITIH1, WDR3, CASS4,
GALNT1, SNTG2, RAD17, BAAT, PTPN11, AFDN-DT, CALCA, POFUT1, TFAP2A, ACSBG2, TNFSF4, C1GALT1, PRRX2, DUSP6, ACKR3, IL37, DSC2, GUCY1B1, NCR1, UGT2B4, FNDC11, DPM1, KCNQ2, TMBIM4, SEPTIN7,
SUCLG1, LRRC20, NPR3, DNA2, F9, ARPC2, ELOVL6, PAPSS1, PCDHB13, TDO2, TSSK2, THOC1, NABP1, PIGK, DUSP11, FXYD7, SLCO1B1, TNNI2, GADD45A, PDYN, PAX1, KRTAP1-1, PLG, TES, CRHBP,
BHMT2, LDB2, DNAJB14, RBFOX1, GUCA1A, PRKAA1, HAPLN2, HOXD3, MATK, GLYAT, ANGEL2, CD226, CBX3, KCNMB2, AMACR, PTPRD, EXTL3, RS1, NECTIN3, BTN2A3P, DDX50, HMCES, SOX17

Decreased expression (212):
PHKA1, GGA2, PEX11A, STX4, PTPRF, CSNK1D, CRKL, PDK4, TERF2, PLP2, BCO1, FKBP4, KIF13A, IKBKB, PDE8B, ABCB7, CFAP44, PAN2, CS, ATP1B2, GABRB1, USP18, ITPR1, VPS13D, RHPN1-AS1,
GLUL, RPS11, LY6G5C, SLC16A10, SIDT1, SLC26A10P, ATP5MC2, HRK, MAPK10, ASB7, MIR9-1HG, IGBP1, TRADD, METTL25B, FCGBP, PCNT, WDR6, TSHR, ANKH, ADCY6, COMT, CATSPERB, PHLPP2, PLD1, ACP6,
HNRNPL, PI4KA, CLN3, MID2, PHC1, ZNF107, NPEPPS, PIN4, DHRS9, REPS1, CIB1, HIPK2, HSPB1, ALDH1A1, EEF1AKMT3, CHCHD2, LONRF3, NR2E1, PRR14, GABPA, SOD1, PCBP2, ERMAP, PGD, CIAO3,
KCNJ16, ENTREP1, EPCIP, TIMP4, SLC25A1, HEBP2, IKBKE, DDT, HMGXB3, MTARC2, STARD5, TMEM147-AS1, DLG5, VILL, AP3S2, ATP8B4, ASH1L, CCNO, TMED3, EGLN3, HMGN1, ZNF273, FAM120C, SLCO1C1, PILRB,
DOP1B, SNX27, ADORA3, ZNF204P, TAF12, GSTT2, ACOT11, RND2, NINL, ZNF117, CES3, ATP1B3, NUP62CL, RNF186, HUWE1, PLAAT2, PDK2, MATCAP2, PFKFB2, ALDH5A1, RNFT2, NBEA, PHF10, MTMR11, SULT1A1,
CAPG, SLC16A1, HMGA1, GRAMD1B, ACSBG1, MUTYH, CLCA1, UFD1, NQO1, ARHGAP32, KDM4B, WDR73, JOSD1, ADPRM, FOXC1, POLR3E, IFFO1, PRPF8, ZC3HAV1, NR3C2, LYZ, WHR1, ACO1, TMEM135, IQCK,
KAT2A, CHIT1, SPACA9, MDM4, ACVR2B-AS1, MORC4, BCR, MAPK1, RPL10, PARP6, MRPL40, GORASP1, MCOLN3, SETD4, POLDIP3, METTL3, ZDHHC4, ALPK3, KAT8, RETREG1, CWC25, GSPT1, KMT2A, SULT1A2, NSUN5,
KIAA0753, ANGPTL4, MLYCD, DEF8, CDCP1, MARF1, ZNF253, MYB, PUM1, MZF1, DCTN2, SEC61G, LINC00339, ZNF335, RNPEP, MERTK, ZNF93, PNRC1, NUFIP1, MMP11, ZBTB40, DIO2, SETMAR, CA9, GPRC5A,
RANBP10, CHD1L, CREB3L2, MZT2A, LZTR1, MRPL23, ZNF208, RFNG, AP1B1, GRIA2, ZNF280A, HLA-DMB
